# Folic acid_NCI-H1573

Organism: Homo sapiens
Source: Harmonizome dataset Tahoe Therapeutics Tahoe 100M Perturbation Atlas
Set type: drug perturbation
Association: gene-drug perturbation associations by differential expression of gene following drug perturbation
Measurement: gene expression by RNA-seq

Folic acid perturbation in NCI-H1573 cell line (Tahoe Therapeutics)

Increased expression (100):
- GRAMD1B (GRAM domain containing 1B)
- EGFR (epidermal growth factor receptor)
- NDRG1 (N-myc downstream regulated 1)
- THSD4 (thrombospondin type 1 domain containing 4)
- KCNMA1 (potassium calcium-activated channel subfamily M alpha 1)
- FAM13A (family with sequence similarity 13 member A)
- MCL1 (MCL1 apoptosis regulator, BCL2 family member)
- PHLDA1 (pleckstrin homology like domain family A member 1)
- SLTM (SAFB like transcription modulator)
- PDE4D (phosphodiesterase 4D)
- SPAG9 (sperm associated antigen 9)
- CYP24A1 (cytochrome P450 family 24 subfamily A member 1)
- GRB10 (growth factor receptor bound protein 10)
- GBE1 (1,4-alpha-glucan branching enzyme 1)
- FHIP1A (FHF complex subunit HOOK interacting protein 1A)
- CEMIP (cell migration inducing hyaluronidase 1)
- SMAD3 (SMAD family member 3)
- ITGB1 (integrin subunit beta 1)
- FNDC3B (fibronectin type III domain containing 3B)
- ATP2B1 (ATPase plasma membrane Ca2+ transporting 1)
- ELL2 (elongation factor for RNA polymerase II 2)
- PITPNC1 (phosphatidylinositol transfer protein cytoplasmic 1)
- CES1 (carboxylesterase 1)
- TSC22D2 (TSC22 domain family member 2)
- LRP1B (LDL receptor related protein 1B)
- GSK3B (glycogen synthase kinase 3 beta)
- ARIH1 (ariadne RBR E3 ubiquitin protein ligase 1)
- TANC2 (tetratricopeptide repeat, ankyrin repeat and coiled-coil containing 2)
- LGALS12 (galectin 12)
- HIVEP2 (HIVEP zinc finger 2)
- BCAR3 (BCAR3 adaptor protein, NSP family member)
- INTS6 (integrator complex subunit 6)
- TBC1D22A (TBC1 domain family member 22A)
- P4HB (prolyl 4-hydroxylase subunit beta)
- MYH9 (myosin heavy chain 9)
- PYGL (glycogen phosphorylase L)
- PDE8A (phosphodiesterase 8A)
- LRBA (LPS responsive beige-like anchor protein)
- SMYD3 (SET and MYND domain containing 3)
- NPAS2 (neuronal PAS domain protein 2)
- SHANK2 (SH3 and multiple ankyrin repeat domains 2)
- MAP4K4 (mitogen-activated protein kinase kinase kinase kinase 4)
- GCLC (glutamate-cysteine ligase catalytic subunit)
- DOCK4 (dedicator of cytokinesis 4)
- APLP2 (amyloid beta precursor like protein 2)
- CAMTA1 (calmodulin binding transcription activator 1)
- LANCL2 (LanC like glutathione S-transferase 2)
- SLCO4A1 (solute carrier organic anion transporter family member 4A1)
- BMP6 (bone morphogenetic protein 6)
- HELZ (helicase with zinc finger)
- KCMF1 (potassium channel modulatory factor 1)
- RUNX1 (RUNX family transcription factor 1)
- NGLY1 (N-glycanase 1)
- GAPDH (glyceraldehyde-3-phosphate dehydrogenase)
- TES (testin LIM domain protein)
- ARRDC3 (arrestin domain containing 3)
- NFKB1 (nuclear factor kappa B subunit 1)
- ZNF292 (zinc finger protein 292)
- EXT1 (exostosin glycosyltransferase 1)
- DNAJC3 (DnaJ heat shock protein family (Hsp40) member C3)
- NR3C1 (nuclear receptor subfamily 3 group C member 1)
- CCNL1 (cyclin L1)
- LRP12 (LDL receptor related protein 12)
- ABTB2 (ankyrin repeat and BTB domain containing 2)
- UBA6 (ubiquitin like modifier activating enzyme 6)
- ATP11A (ATPase phospholipid transporting 11A)
- ATXN1 (ataxin 1)
- PCBP2 (poly(rC) binding protein 2)
- PTEN (phosphatase and tensin homolog)
- POTEF (POTE ankyrin domain family member F)
- ROBO1 (roundabout guidance receptor 1)
- FNIP1 (folliculin interacting protein 1)
- ATOSA (atos homolog A)
- KDM4C (lysine demethylase 4C)
- ANO6 (anoctamin 6)
- CUL4A (cullin 4A)
- MSN (moesin)
- ARF4 (ARF GTPase 4)
- PM20D1 (peptidase M20 domain containing 1)
- SHB (SH2 domain containing adaptor protein B)
- NR4A3 (nuclear receptor subfamily 4 group A member 3)
- BLZF1 (basic leucine zipper nuclear factor 1)
- YAP1 (Yes1 associated transcriptional regulator)
- GPHN (gephyrin)
- NBAS (NBAS subunit of NRZ tethering complex)
- KDM6A (lysine demethylase 6A)
- ANKRD11 (ankyrin repeat domain 11)
- SAMD4A (sterile alpha motif domain containing 4A)
- OGT (O-linked N-acetylglucosamine (GlcNAc) transferase)
- UBC (ubiquitin C)
- SEC31A (SEC31 homolog A, COPII component)
- MORF4L2 (mortality factor 4 like 2)
- PKM (pyruvate kinase M1/2)
- ERRFI1 (ERBB receptor feedback inhibitor 1)
- HUWE1 (HECT, UBA and WWE domain containing E3 ubiquitin protein ligase 1)
- HOOK2 (hook microtubule tethering protein 2)
- SFPQ (splicing factor proline and glutamine rich)
- MYO5B (myosin VB)
- RPL3 (ribosomal protein L3)
- VEGFC (vascular endothelial growth factor C)

Decreased expression (100):
ERO1A, TMSB10, CAV1, TXNRD1, AKR1C1, LAMC2, MT2A, BZW1, CEACAM6, IFI6, S100A10, RNF213, MYL12A, STAT1, GPRC5A, TPT1, PARP14, LAMA4, B2M, ACSL3, ANXA2, CEACAM5, CST3, AHNAK, STC1,
DSPP, ACTG1, RIGI, CCND1, EIF2AK2, PTMA, TRIM56, RPS3, HLA-B, IGFBP5, KRT8, PTGS2, SEC61G, LOC102724023, PHLDB2, RAB27B, SP100, DDX17, COXFA4L3, KRT18, RPL34, ATP1B1, IQGAP1, YWHAB, FTL,
RPS24, RAB10, RBBP6, ZMYND8, TAOK3, NCOA7, MYOF, PRRC2C, AKAP12, MT1X, SLC38A1, SCD, SEMA4B, NFE2L2, PJA2, PATJ, CALM1, KRT7, LOC112694756, LDHA, ANKRD12, PGK1, TNS3, PMP22, SPTSSA,
LAMB3, WSB1, MX1, EPCAM, KRT19, IGFBP3, KMT2A, CP, CBL, SAMD9, NUCKS1, VDAC1, XRCC5, GM2A, HSP90B1, RAD21, ABCC2, ARPC2, MIB1, AHNAK2, MCU, NSUN6, BIRC3, CTSL, TPTEP2-CSNK1E
